Gene set: NFIC
Species: Homo sapiens
Database: Harmonizome dataset CM4AI KOLF21J CRISPRi Gene Perturbation Atlas
Description: nuclear factor I/C (CCAAT-binding transcription factor). The protein encoded by this gene belongs to the CTF/NF-I family. These are dimeric DNA-binding proteins, and function as cellular transcription factors and as replication factors for adenovirus DNA replication. Alternatively spliced transcript variants encoding different isoforms have been described for this gene. [provided by RefSeq, Oct 2011] (NCBI Entrez Gene Database, 4782)
Set type: gene perturbation
Association: gene-gene perturbation associations by differential expression of gene A following perturbation of gene B
Measurement: gene expression by RNA-seq

Increased expression (236):
HLX HCRTR1 NDST4 CASP4 SIRPB1 ADTRP SKOR2 GJB3 KCNJ2 ARHGAP36 LILRB5 TMEM176B CD19 AGTR1 SRMS ALB TNFRSF13B PLEK ASB15 MAP3K7CL FAM167B SLC26A7 SLC26A4 ASB10 MUSK
TNFSF10 VSX1 LGALS4 LGALS9 ABCA4 IL18R1 SPAG6 CCDC83 HRG DHRS9 GPT TREML1 S100A1 GFI1 GUCY2F B3GALT2 DEFB124 C1orf141 TDRD9 LCN12 KCNE2 PSCA LONRF3 WFDC11 SIX3
FAM90A12 C3AR1 CAPN9 PNLIPRP1 CXCL13 DNAAF1 ASB11 FMO2 ABCC11 KLB SLC25A2 IRAG2 TLE7 CSNK2A2IP CIMIP2A CIMIP7 GNG5B MAJIN TENT5D CFAP141 FLACC1 CCN5 PLAAT4 DOK7 XKR3
LY6H AKR1D1 FOSL2 ERVFRD-1 KLHL33 RAB41 TMEM229B OR2A5 OR2A1 PLCXD3 SLC22A11 THPO MAG FAM228A TAF1L OSTN LRRC73 ATP2B3 CCR9 SLC12A3 IL6 OR2A14 CYP3A4 COL19A1 NFE2
ONECUT3 DUOX2 RTBDN ADAM8 CD244 MAB21L2 POU2AF1 FOXE3 EVPLL COX7B2 KRT222 ADGRA1 HCRT CMTM2 CLPS ACOX2 FNDC9 KCNK4 KCNK9 EREG HAMP OR56A3 TAT DHH THBD
LGALS12 RIIAD1 PLA2G2C ADCY4 IL27 CCNA1 SMPD1 GJC2 SLC36A2 ORM1 TRIM7 SLC38A3 P2RX1 ANKRD20A1 LRRK2 CATIP FBXO47 KLK4 ILDR2 CHRNA1 SIGLEC11 GOLGA8O PRSS55 CSF3R MC5R
CEACAM21 GCM2 STMND1 CARD9 GALNT5 APOL1 MYOZ2 POU3F3 CMPK2 OR56B1 LRRC31 PATE2 PPP1R3G IRX1 TTC36 TMEM52B ZNF829 SPINT4 PSMA8 CD177 CLCNKA CALML6 OR13A1 KIF19 TOPAZ1
NPNT MTMR14 XG MISFA H1-3 PLK3 C2 SEMA3A AMZ2 CERT1 FZD8 METTL24 JPH1 CCL5 IRF2-DT NPPA RSPH10B2 HLA-DMB RGPD6 HSD17B3 NMBR OAS3 E2F8 CENPV GIPC2
MAST3 ISG20 COIL TSPAN11 TMEM40 IFT122 MAMDC4 PTGER4 SETD3 GFM2 TSPAN6 SF3A3 MMUT DUSP10 BCL6 EML5 PPFIA2 MSANTD7 TSPO PID1 TOP3B STT3A TXNRD1 SCAI TUBB2A
PHF6 PRKAB1 LITAF CTC1 PDPN MAPK6 FANCB TMSB15A COCH NANS CHMP6

Decreased expression (98):
- EIF4E1B (eukaryotic translation initiation factor 4E family member 1B)
- IL1R1 (interleukin 1 receptor type 1)
- PDF (peptide deformylase, mitochondrial)
- SPACDR (sperm acrosome developmental regulator)
- MATCAP2 (microtubule associated tyrosine carboxypeptidase 2)
- BHLHE40 (basic helix-loop-helix family member e40)
- SUN3 (Sad1 and UNC84 domain containing 3)
- NHLH1 (nescient helix-loop-helix 1)
- BFSP2 (beaded filament structural protein 2)
- TMPRSS6 (transmembrane serine protease 6)
- PAPOLB (poly(A) polymerase beta)
- ANXA1 (annexin A1)
- GPR171 (G protein-coupled receptor 171)
- WFDC13 (WAP four-disulfide core domain 13)
- LPO (lactoperoxidase)
- EXTL1 (exostosin like glycosyltransferase 1)
- OR2A42 (olfactory receptor family 2 subfamily A member 42)
- MTMR11 (myotubularin related protein 11)
- TACSTD2 (tumor associated calcium signal transducer 2)
- TSGA10IP (testis specific 10 interacting protein)
- CHD9NB (CHD9 neighbor)
- VIT (vitrin)
- ZFP92 (ZFP92 zinc finger protein)
- BAHCC1 (BAH domain and coiled-coil containing 1)
- HSD17B1 (hydroxysteroid 17-beta dehydrogenase 1)
- FBP1 (fructose-bisphosphatase 1)
- SCT (secretin)
- POPDC1 (popeye domain cAMP effector 1)
- WFDC1 (WAP four-disulfide core domain 1)
- CMTM7 (CKLF like MARVEL transmembrane domain containing 7)
- SIRT1 (sirtuin 1)
- NRK (Nik related kinase)
- RRBP1 (ribosome binding protein 1)
- CYP51A1 (cytochrome P450 family 51 subfamily A member 1)
- TAF15 (TATA-box binding protein associated factor 15)
- IVD (isovaleryl-CoA dehydrogenase)
- DNAJC7 (DnaJ heat shock protein family (Hsp40) member C7)
- MON1A (MON1 vesicular trafficking associated A)
- BHLHE41 (basic helix-loop-helix family member e41)
- SPDYE17 (speedy/RINGO cell cycle regulator family member E17)
- NFU1 (NFU1 iron-sulfur cluster scaffold)
- TRAF6 (TNF receptor associated factor 6)
- H2BC26 (H2B clustered histone 26)
- BOLL (boule RNA binding protein)
- TUBA8 (tubulin alpha 8)
- TTC29 (tetratricopeptide repeat domain 29)
- PROM2 (prominin 2)
- MAFF (MAF bZIP transcription factor F)
- NPM2 (nucleophosmin/nucleoplasmin 2)
- PPP1R16A (protein phosphatase 1 regulatory subunit 16A)
- CDC23 (cell division cycle 23)
- UNKL (unk like zinc finger)
- NCDN (neurochondrin)
- ANGPTL7 (angiopoietin like 7)
- ARB2A (ARB2 cotranscriptional regulator A)
- IFT140 (intraflagellar transport 140)
- SPTLC3 (serine palmitoyltransferase long chain base subunit 3)
- PRR5L (proline rich 5 like)
- MTERF3 (mitochondrial transcription termination factor 3)
- CARD14 (caspase recruitment domain family member 14)
- CHMP2B (charged multivesicular body protein 2B)
- VIRMA (vir like m6A methyltransferase associated)
- ILRUN (inflammation and lipid regulator with UBA-like and NBR1-like domains)
- TRHDE (thyrotropin releasing hormone degrading enzyme)
- ANKS3 (ankyrin repeat and sterile alpha motif domain containing 3)
- NVL (nuclear VCP like)
- H2BC15 (H2B clustered histone 15)
- TTC23 (tetratricopeptide repeat domain 23)
- UBE2L3 (ubiquitin conjugating enzyme E2 L3)
- DMAC2 (distal membrane arm assembly component 2)
- IL13RA1 (interleukin 13 receptor subunit alpha 1)
- TERT (telomerase reverse transcriptase)
- NAGK (N-acetylglucosamine kinase)
- DUOX1 (dual oxidase 1)
- DOC2B (double C2 domain beta)
- FES (FES proto-oncogene, tyrosine kinase)
- LINC02762 (long independently transcribed non-coding RNA 2762)
- ACSS2 (acyl-CoA synthetase short chain family member 2)
- HAUS1 (HAUS augmin like complex subunit 1)
- PPIF (peptidylprolyl isomerase F)
- SMTN (smoothelin)
- SETD6 (SET domain containing 6, protein lysine methyltransferase)
- FAM156A (family with sequence similarity 156 member A)
- CRYL1 (crystallin lambda 1)
- RPS6KA1 (ribosomal protein S6 kinase A1)
- MINDY1 (MINDY lysine 48 deubiquitinase 1)
- REM2 (RRAD and GEM like GTPase 2)
- LANCL2 (LanC like glutathione S-transferase 2)
- MITD1 (microtubule interacting and trafficking domain containing 1)
- RFX8 (regulatory factor X8)
- ECH1 (enoyl-CoA hydratase 1)
- ITFG1 (integrin alpha FG-GAP repeat containing 1)
- GALNT7 (polypeptide N-acetylgalactosaminyltransferase 7)
- CSPP1 (centrosome and spindle pole associated protein 1)
- DARS2 (aspartyl-tRNA synthetase 2, mitochondrial)
- ID2 (inhibitor of DNA binding 2)
- ZCCHC4 (zinc finger CCHC-type containing 4)
- APLP2 (amyloid beta precursor like protein 2)
